# Obox Crxos Similarity Paralogous GSE108060 1

Organism: Mus musculus
Source: Enrichr library RNAseq Automatic GEO Signatures Mouse
Set type: genes differentially expressed between conditions of a GEO RNA-seq study

Up-regulated or higher (250):
Golm2, Tmc4, Itm2a, Jag1, Mpeg1, Rnase4, Flt1, Olfml3, Egfl6, Smpdl3a, Fndc3b, Aplp1, Satb1, Fcgrt, Itga1, mt-Co2, Pcsk5, Asns, Il17ra, Jak2, Enox1, Kif26b, Reck, Colec12, Abat,
Tacc1, Megf6, Thbs4, Hvcn1, Gpc6, Peg3, Tmem176b, Rasl11b, Adamts12, Notch3, Zfp36l1, Srpx, Igfbp2, Serping1, Stard9, Adamts4, Atxn7l1, Pgr, Tgfb2, Col14a1, Cfb, Mmp2, Thy1, Atp2b4, Spats2l,
Ctnna2, Slc24a2, Serpina3g, Il1rap, Nbea, Avpr1a, Cxxc4, Nkd1, C1qtnf5, mt-Nd1, Aspn, Nedd9, Sv2c, Fibin, Ccl8, Lix1, Il6, Ly6a, Col28a1, Egr2, Bcl11b, Sphk1, Bdh2, Picalm, Igf1,
Rnf122, Mylk, Creb3l1, Akap13, Ntrk3, Gli2, Fbln5, Tnmd, Sipa1l2, Emb, Rgma, Fas, Gucy1b1, F2r, Ch25h, Col27a1, Col5a2, Pde4b, Pde2a, Tmem176a, Ly6c1, Ptk7, Bcl6, Prelp, Dkk3,
Slc7a2, Slc7a3, Ctsk, Acvr2a, Epha4, Ptn, Apoe, Frem1, Dcn, Lbh, Brwd1, Pcdh18, Kcne4, Timp3, Adgre5, Bgn, Sncaip, Sfrp2, Kdm6b, Itm2b, Txndc16, Adcy5, Myh11, Ifnar2, Il1rl2, Tspan18,
Ryr3, Cask, Stat3, Col11a2, Saraf, Arhgap42, Sema5a, Lrig3, Prag1, Tshz3, Ext1, Cdo1, Thbs1, Plat, Arap1, Pikfyve, Per1, Mmp19, Coq8b, Cyb5r1, Serinc3, Cacna1g, Nek6, Aldh1a3, Akna,
Lrrn4cl, Mapk8ip3, Tanc1, Adamts2, Fkbp14, Fkbp7, Ifi27l2a, Sbno2, Usp2, Pde1a, Cd38, Psd, Dbp, Mmp17, Tgm1, Jak3, Cxcl14, Iglon5, Secisbp2l, Stk40, Dact1, Sesn2, Epha3, Tmem252, Spry1,
Sparc, Nap1l5, Pdgfrl, Glce, Bhlhe40, Serpinh1, Col24a1, Rcn3, Slit3, Tgfbr1, Dennd4a, Pdgfrb, Col1a2, Dlg2, C1qtnf3, mt-Co1, Apod, C2, Cd40, Col3a1, Lrrc17, Prdm1, Pgm5, Arhgef2, Adcy2,
Synpo, Mfap4, Slc5a7, Ptger4, Lgr4, Zeb2, Col1a1, Col5a1, Slc20a1, Ccl11, Tbxa2r, Osmr, Hectd2, Des, Rnf19b, Crxos, Azin2, Fgfr1, Lama4, Igfbp5, C4b, Ric1, Adamts9, Cdh11, Fmod,
Ednra, Begain, Bace2, Astn2, Ttll3, Ddit3, Lgr5, Rora, Cpn2, Kdm5b, Ank2, Islr, Adamtsl1, Lyz2, Pappa2, Sfrp1, Kdelr3, Rictor, Acacb, Tnfaip6, Ccn4, Icam1, Il1r1, Dpt

Down-regulated or lower (250):
Acot7, Acot9, Adgrg6, Ahcy, Aif1l, Alcam, Aldh2, Anln, Ano1, Anxa3, Aqp5, Arf6, Arhgap11a, Arhgap19, Arhgap22, Arhgdib, Aspm, Aunip, Bcl2, Bcl2l1, Birc5, Bub1, Bub1b, C2cd5, Cacnb2,
Cavin2, Cbx5, Ccna2, Ccnb1, Ccnb2, Ccnd1, Cdc20, Cdc25c, Cdca2, Cdca8, Cdh2, Cdk1, Cdkn2c, Cdkn3, Cenpa, Cenpe, Cenpf, Chaf1a, Chtf18, Ckap2, Cks2, Clspn, Cobll1, Coch, Cotl1,
Cryab, Cse1l, Ctnnd2, Cyp1a1, Ahrr, Cystm1, Ddx39a, Dek, Dglucy, Diaph3, Dlgap5, Dlx2, Dnmt1, Dock8, Dtnb, E2f7, E2f8, Ect2, Epb41l1, Ercc1, Ercc6l, Esco2, Espl1, Exo1, Ezh2, Ezr,
Fanca, Fanci, Fignl1, Fkbp4, Fkbp5, Flot2, Flt4, Fmn1, Foxc2, Foxm1, Fxyd5, G6pdx, Gale, Gatm, Gltp, Gnb4, Gpc1, Grb14, Hcfc1r1, Hells, Hhip, Hirip3, Hmga1, Hmga2, Hmgb2,
Hmmr, Hnrnpd, Hsp90aa1, Hspa4l, Incenp, Inpp4b, Iqgap3, Itga3, Itga6, Itgb7, Kif11, Kif18a, Kif20a, Kif20b, Kif23, Kif4, Kifc1, Kitl, Klhdc8a, Kmt5a, Knstrn, Kntc1, Kpna2, Kpnb1, Krt19,
Krt80, Ldb3, Lgals3, Lig1, Lrp8, Lyar, Mab21l2, Mad2l1, Mboat1, Mcm2, Mcm5, Mcm7, Melk, Met, Mki67, Mybl1, Mybl2, Naa10, Nanos1, Nap1l1, Ncapd2, Ndc1, Ndc80, Nde1, Nes,
Ngef, Nlrc3, Nqo1, Nrgn, Nrm, Nsd2, Nucks1, Nuf2, Parvb, Pbk, Pclaf, Pcnt, Pdk4, Phf19, Phlpp1, Pik3cb, Pitx1, Pkn3, Plb1, Plpp2, Plscr1, Polq, Ppp1r14b, Prc1, Prr11,
Prss22, Ptgr3, Ptma, Ptp4a3, Ptpn22, Pwwp3b, Qdpr, Racgap1, Rad18, Rad54b, Rangap1, Rasgrp3, Rassf2, Rbm14, Rbmx, Rfc5, Ripk2, Ripor2, Rpa1, Rragb, Rrm2, Rttn, Sema3c, Sertad1, Sh3bgrl2,
Slc25a10, Slc25a13, Slc25a24, Slc25a43, Slc35g1, Slc5a3, Slco2a1, Slco4a1, Smad9, Smc2, Smc4, Sms, Socs6, Spdl1, Sptssa, Srsf2, St3gal5, St3gal6, Stip1, Suv39h1, Syk, Tacc3, Tafa5, Tars3, Tcf19,
Tcf7, Thsd7a, Tinagl1, Tiparp, Tk1, Tmpo, Tnk2, Top2a, Topbp1, Tor4a, Tpm1, Tpx2, Trip13, Tsen34, Tuba1c, Tuba4a, Tubb4b, Uhrf1, Vrk1, Wdr1, Wnt10b, Xtbd1, Zbtb12, Zfp367

Study: GSE108060
